# BRD-K67506692_EI-263_HCC515_6.0_h_10.0_um

Organism: Homo sapiens
Source: Harmonizome dataset LINCS L1000 CMAP Signatures of Differentially Expressed Genes for Small Molecules
Set type: small molecule perturbation
Association: gene-small molecule associations by differential expression of gene following small molecule perturbation
Measurement: gene expression by L1000 assay

Increased expression (100):
- CNOT4 (CCR4-NOT transcription complex subunit 4)
- NFKBIA (NFKB inhibitor alpha)
- DEPP1 (DEPP autophagy regulator 1)
- GRIA2 (glutamate ionotropic receptor AMPA type subunit 2)
- KHDRBS1 (KH RNA binding domain containing, signal transduction associated 1)
- TNIK (TRAF2 and NCK interacting kinase)
- PSPC1 (paraspeckle component 1)
- KLF9 (KLF transcription factor 9)
- TLK2 (tousled like kinase 2)
- WEE1 (WEE1 G2 checkpoint kinase)
- GADD45B (growth arrest and DNA damage inducible beta)
- EGR3 (early growth response 3)
- PPP1R15A (protein phosphatase 1 regulatory subunit 15A)
- KPNB1 (karyopherin subunit beta 1)
- GSAP (gamma-secretase activating protein)
- SLC2A6 (solute carrier family 2 member 6)
- TIPARP (TCDD inducible poly(ADP-ribose) polymerase)
- C1S (complement C1s)
- DUSP5 (dual specificity phosphatase 5)
- ICAM1 (intercellular adhesion molecule 1)
- ING3 (inhibitor of growth family member 3)
- IER2 (immediate early response 2)
- CHI3L2 (chitinase 3 like 2)
- CYP1B1 (cytochrome P450 family 1 subfamily B member 1)
- CDKN2AIP (CDKN2A interacting protein)
- GADD45A (growth arrest and DNA damage inducible alpha)
- ZBTB20 (zinc finger and BTB domain containing 20)
- H2BC5 (H2B clustered histone 5)
- FNBP4 (formin binding protein 4)
- NFKB2 (nuclear factor kappa B subunit 2)
- TUFT1 (tuftelin 1)
- TXNL4B (thioredoxin like 4B)
- MAP3K14 (mitogen-activated protein kinase kinase kinase 14)
- CCDC59 (coiled-coil domain containing 59)
- FOSB (FosB proto-oncogene, AP-1 transcription factor subunit)
- CXCL2 (C-X-C motif chemokine ligand 2)
- GCH1 (GTP cyclohydrolase 1)
- ARID4B (AT-rich interaction domain 4B)
- H1-0 (H1.0 linker histone)
- FOSL2 (FOS like 2, AP-1 transcription factor subunit)
- SERPINB2 (serpin family B member 2)
- CYP1A1 (cytochrome P450 family 1 subfamily A member 1)
- DUSP1 (dual specificity phosphatase 1)
- RGS1 (regulator of G protein signaling 1)
- ZCCHC8 (zinc finger CCHC-type containing 8)
- PDLIM5 (PDZ and LIM domain 5)
- IKBKE (inhibitor of nuclear factor kappa B kinase subunit epsilon)
- N4BP2L2 (NEDD4 binding protein 2 like 2)
- LTF (lactotransferrin)
- PRKRIP1 (PRKR interacting protein 1)
- BCL3 (BCL3 transcription coactivator)
- NFKBIE (NFKB inhibitor epsilon)
- BRD2 (bromodomain containing 2)
- DNMBP (dynamin binding protein)
- HES1 (hes family bHLH transcription factor 1)
- NR4A2 (nuclear receptor subfamily 4 group A member 2)
- ZFP36 (ZFP36 zinc finger CCCH-type)
- ZNF274 (zinc finger protein 274)
- KLF10 (KLF transcription factor 10)
- CLK4 (CDC like kinase 4)
- GEM (GTP binding protein overexpressed in skeletal muscle)
- CCN1 (cellular communication network factor 1)
- KLF6 (KLF transcription factor 6)
- TJP2 (tight junction protein 2)
- NRIP1 (nuclear receptor interacting protein 1)
- 1060P11.3
- CCNL1 (cyclin L1)
- KMO (kynurenine 3-monooxygenase)
- ZNF451 (zinc finger protein 451)
- GPATCH8 (G-patch domain containing 8)
- EGR1 (early growth response 1)
- ATF3 (activating transcription factor 3)
- HMGCS1 (3-hydroxy-3-methylglutaryl-CoA synthase 1)
- IGHMBP2 (immunoglobulin mu DNA binding protein 2)
- DAPK1 (death associated protein kinase 1)
- CXCL13 (C-X-C motif chemokine ligand 13)
- FOSL1 (FOS like 1, AP-1 transcription factor subunit)
- SCYL3 (SCY1 like pseudokinase 3)
- INTS12 (integrator complex subunit 12)
- PRPF3 (pre-mRNA processing factor 3)
- DUSP2 (dual specificity phosphatase 2)
- NR4A1 (nuclear receptor subfamily 4 group A member 1)
- TAGLN2 (transgelin 2)
- RBM39 (RNA binding motif protein 39)
- RSRC2 (arginine and serine rich coiled-coil 2)
- EFNA1 (ephrin A1)
- H1-2 (H1.2 linker histone, cluster member)
- NR3C1 (nuclear receptor subfamily 3 group C member 1)
- RELB (RELB proto-oncogene, NF-kB subunit)
- MCL1 (MCL1 apoptosis regulator, BCL2 family member)
- FOXO3 (forkhead box O3)
- TNFRSF12A (TNF receptor superfamily member 12A)
- ADM (adrenomedullin)
- JUNB (JunB proto-oncogene, AP-1 transcription factor subunit)
- RHOB (ras homolog family member B)
- DMTF1 (cyclin D binding myb like transcription factor 1)
- CCL4 (C-C motif chemokine ligand 4)
- PTBP2 (polypyrimidine tract binding protein 2)
- LIPG (lipase G, endothelial type)
- TNFAIP3 (TNF alpha induced protein 3)

Decreased expression (116):
PGK1, LIPA, TSPAN8, CERK, SLC38A1, DKK1, BNIP3L, TMT1A, MBP, TPD52L1, CA12, CRABP2, PEG10, ATP1B3, LPCAT4, PI3, AKR1C3, CKLF, AKR1C1, EPCAM, TMX4, CANX, TMX1, QPRT, LRP8,
SEL1L, PDIA6, PDGFRA, AUTS2, PDXK, GULP1, RNASET2, HMGB3, SCNN1A, IQGAP1, TMEM158, AGR2, FABP5, STS, PNMA8A, SPDEF, LIN28A, AKR1B10, SGCE, APLP2, PCP4, F2RL1, MMD, PTPRN2, SFN,
METTL9, ADD3, GALNT12, RAB40B, NMU, H2AZ2, GNG11, OLFM4, PROM1, SERINC5, RNASE1, FGFR3, TFF1, HEPH, KRT19, TSPAN3, PDIA4, PSPH, TM9SF2, HSPA1A, RCN2, PRSS3, SEL1L3, CALU, BLTP2,
FKBP1B, HSP90AB1, MFAP5, PBX1, CD24, CRYBG1, CLGN, B3GNT1, FBLN5, CXCL14, DPYSL2, GET1, PSCA, PLBD1, TMEM47, PSAT1, IKZF1, ADCY9, TMED5, LYZ, HSD17B2, FABP4, CPT1A, MAN1A1, RAP2A,
TSPAN13, IMPA2, ESR1, CD55, FAM3C, TMEM97, SST, TLE1, DLK1, CEMIP2, GPD1L, CDH1, RECK, FCGBP, SLC5A3, SCARB2
